Organism: Homo sapiens
Source: Enrichr library LINCS L1000 Chem Pert
Set type: genes differentially expressed after treatment with a drug or compound
Resource: https://clue.io/

Up-regulated or higher (25):
- APBA1 (amyloid beta precursor protein binding family A member 1)
- CILP (cartilage intermediate layer protein)
- ANKRA2 (ankyrin repeat family A member 2)
- MCM3 (minichromosome maintenance complex component 3)
- BTD (biotinidase)
- IQCH (IQ motif containing H)
- C11orf71 (chromosome 11 open reading frame 71)
- C1QA (complement C1q A chain)
- JPT2 (Jupiter microtubule associated homolog 2)
- NPY (neuropeptide Y)
- ADH5 (alcohol dehydrogenase 5 (class III), chi polypeptide)
- APMAP (adipocyte plasma membrane associated protein)
- EMC7 (ER membrane protein complex subunit 7)
- ADA (adenosine deaminase)
- CDK10 (cyclin dependent kinase 10)
- ESR1 (estrogen receptor 1)
- CDKN2D (cyclin dependent kinase inhibitor 2D)
- ZC3H7B (zinc finger CCCH-type containing 7B)
- TRAM2 (translocation associated membrane protein 2)
- PHKB (phosphorylase kinase regulatory subunit beta)
- IFT122 (intraflagellar transport 122)
- ZFAND5 (zinc finger AN1-type containing 5)
- SMNDC1 (survival motor neuron domain containing 1)
- RASGRF1 (Ras protein specific guanine nucleotide releasing factor 1)
- CYP51A1 (cytochrome P450 family 51 subfamily A member 1)

Down-regulated or lower (23):
- CNOT4 (CCR4-NOT transcription complex subunit 4)
- FGFR2 (fibroblast growth factor receptor 2)
- RECK (reversion inducing cysteine rich protein with kazal motifs)
- AKR1C1 (aldo-keto reductase family 1 member C1)
- ALPK3 (alpha kinase 3)
- DDX3X (DEAD-box helicase 3 X-linked)
- GYPA (glycophorin A (MNS blood group))
- FGF18 (fibroblast growth factor 18)
- CD7 (CD7 molecule)
- RUVBL1 (RuvB like AAA ATPase 1)
- MYL9 (myosin light chain 9)
- TSPAN3 (tetraspanin 3)
- FUBP1 (far upstream element binding protein 1)
- ZNF862 (zinc finger protein 862)
- RAI14 (retinoic acid induced 14)
- DUSP3 (dual specificity phosphatase 3)
- ATP6V0E1 (ATPase H+ transporting V0 subunit e1)
- TM9SF3 (transmembrane 9 superfamily member 3)
- CDKN1A (cyclin dependent kinase inhibitor 1A)
- MAPKAPK2 (MAPK activated protein kinase 2)
- BCAR3 (BCAR3 adaptor protein, NSP family member)
- BECN1 (beclin 1)
- RAB27A (RAB27A, member RAS oncogene family)

Gene set: CPC009 PC3 24H-BRD-K65242613-10.0
